Organism: Rattus norvegicus
Source: Enrichr library TG GATES 2020
Set type: genes differentially expressed in rat or human cells and tissues after a compound
Resource: https://toxico.nibiohn.go.jp/english/

Genes (174):
Acad10, Ahctf1, Akap8l, Akr7a3, ALDR5, Alpl, Anks4b, Dao, Apol7a, Por, Arrdc3, Arrdc4, Tat, Azin1, B4galt5, Bhlhe40, Btg2, C11h21orf91, C1h19orf12, C1h19orf48, Ccnl2, Cd86, Cdkn1a, Cebpb, Cep170,
Chka, Chmp1b, Cinp, Cirbp, Cks1b, Clec4a3, Clk2, Coq10b, Cxadr, Dcaf13, Ddx20, Dipk2a, Dmxl1, Dnmbp, Dusp6, Edc3, Edem1, Edil3, Eif1a, Eif4ebp3, Evc, Evi2b, Fabp4, Fahd1, Fam204a,
Fam222a, Fmo3, Fnip2, Got1, Gpnmb, Gpr146, Gpr68, Hmgcr, Hmgxb4, Hnrnpa2b1, Hnrnpdl, Homer1, Hycc2, Id4, Ifrd1, Il1r1, Impact, Kank1, Kank2, Khnyn, Klf13, Klf9, Lmcd1, LOC100909928, LOC100910237,
LOC100912041, LOC102554026, LOC102555400, Lpar6, Lpin1, Lpp, Lrig1, Lrrc8c, Lyst, Mab21l3, Mfsd2a, Mphosph8, MTERF1A, Myorg, Noct, Nr1i3, Nrbp2, Nudt4, Onecut2, Pabpc1l2a, Pabpn1, Pak1ip1, Pcf11, Pdcd7, Pde4b,
Pdia5, Pfkfb3, Pigu, Pla2g12a, Pla2g2a, Pla2g4a, Plcxd2, Plekhg3, Polg2, Ppargc1a, Ppm1k, Ppp1r26, Pptc7, Prkd3, Prpf4b, Prr12, Prss32, Pvr, Rapgef4, Rapgef5, Rarb, Rbm5, Rcbtb1, Rell1, Retreg1,
Rhob, Riok2, Riox1, Rnf8, Rora, Rrs1, Rt1-ec2, Rtn4rl1, S100pbp, Sdc4, Sec14l2, Sgk1, Siglecf, Slc16a6, Slc22a8, Slc25a15, Slc25a29, Slc25a32, Slc38a2, Srek1, St6galnac4, Tbc1d14, Tbc1d9, Tcf7l2, Tgif1,
Thbd, Thoc5, Tmem140, Tnfaip8l1, Tnfrsf21, Topbp1, Tpm4, Tppp, Trib3, Trim36, Ube2g2, Upf2, Vnn1, Xiap, Xrn1, Yeats4, Zeb2, Zfc3h1, Zfp213, Zfp467, Zfp639, Zkscan1, Zmym4, Zswim6

Set: 3hr adapin
